Gene set: flumequine
Species: Homo sapiens
Database: Harmonizome dataset LINCS L1000 CMAP Chemical Perturbation Consensus Signatures
Set type: small molecule perturbation
Association: gene-small molecule associations by differential expression of gene following small molecule perturbation
Measurement: gene expression by L1000 assay

Increased expression (1):
NR3C1

Decreased expression (1):
- STUB1 (STIP1 homology and U-box containing protein 1)
